Set: Alvimopan
Species: Homo sapiens
Database: Enrichr library LINCS L1000 Chem Pert Consensus Sigs
Set type: genes differentially expressed after treatment with a drug or compound
Resource: https://maayanlab.cloud/sigcom-lincs/#/Download

Up-regulated or higher (242):
SCUBE2 KDM5D PLEKHA5 RET MAGEA3 CD81 IER5 JMJD6 MAP7 POSTN CYP39A1 RECQL TIMP3 MSLN SIX1 PRUNE2 LXN ARHGAP29 MFAP2 VAMP1 ABCD3 PLEKHM1 HMG20B ME3 PTPRN2
CENPT FBXW12 PUF60 AKR7A2 RAMP1 LGR4 NVL HOXC6 SPOCK1 NOTCH2NLA TUBB2B ITGB1BP1 GPER1 ABAT ATP8B1 COL9A2 ATP8B4 DIP2A TIA1 MAGEA12 SCNN1A TRAF5 LUC7L3 ZNF83 ABCC10
SRPX SPATA20 DNAJB14 PON2 RBM6 POLR3G LGALS1 PTPRE LAMB1 CCZ1B MAGED1 CXCL12 PNN ABCA2 ISOC1 S100A4 NPIPB3 ZNF329 ENGASE ZSCAN18 RPL10 CX3CR1 RPS4Y1 AGAP1 S100P
PILRB HAUS2 ATP1A2 TMEM176B DDX11 ADAM8 PWP1 METRN MICALL2 DCN SV2C KAT2A CYP3A5 CTBP2 PCCA IP6K2 MICAL1 TRIO RPS27L LMCD1 COL4A3 CAPRIN2 ANKRD27 DEGS1 HEY2
FANCL GAS1 ZNF611 SLC75A1 SCAF4 PRP4K SPON2 DCLK1 NR2C1 COL11A1 OSBPL9 CALB1 PRR11 XYLT1 SPARC ETNK1 MTF2 HIP1 VCAM1 CDC20 SLC20A1 GOLGA8H SEMA5A COL3A1 GRIA2
AHNAK2 MAPKAPK2 SLC26A2 SLC4A2 SMARCC2 IPO13 MATN2 SRGN MAMLD1 FADS2 MAST2 TIMP1 IPO9 C2CD2 HOXB2 ZIC1 CDO1 ALDH8A1 CLIP2 DDX3Y WDTC1 SLC39A6 ADGRL2 KLK6 THBS2
FGL1 BCHE NUP210 RGL2 PNISR HSPA1A BPHL NBPF10 ADGRF5 SPG7 GAREM1 IGF1 RUFY3 AMIGO2 SLC29A1 CXCL2 BGN TMEM255A SCG5 DDX39A HOXC10 GALNT11 ARHGDIB PIK3C2B TCN1
PBX3 TNFRSF10B EFNB2 SNRNP70 FBXO2 CXCL5 MSMB RUFY2 ZNF160 ATG4B SLC38A1 BPIFA1 LAT2 KLC1 NME3 COG2 STK10 SDC3 ASPN GOLGA8A ACADVL KCNN2 CALCA WSB1 WDR6
ZNF721 TLR4 ESR1 TMEM63A FABP5 FZD2 PTPRD FLNC RSRP1 ANKRD11 ECHDC2 NKTR MAGEA6 UCKL1 COL2A1 BBOX1 NPIPA1 HAL APOD CYFIP2 COL16A1 AGT C2CD5 SMTN MAN2C1
CANT1 NXN CGA LGALS3BP PCP4 EIF1AY CLIC5 GPR137B ZBTB20 SETD6 INHBA TTC39A TAOK1 AGRN CD58 SPON1 NOTCH1

Down-regulated or lower (242):
RARRES1, DAXX, VAT1, CST3, GALNT3, HK2, DAZAP2, KRT19, MED6, MMD, OXA1L, PSAP, SERINC5, IL2RG, PELI2, CHPT1, PI3, JUNB, ABHD5, GPX2, EPB41L4B, AK4, PITX1, STC2, PFKP,
HCK, MMP12, FCGBP, CXCL10, RHOB, CAPNS1, SCML1, IFI30, FCN1, SERPINB2, PLOD2, NPC2, GPX3, KLF4, RRAGD, NUPR1, SKAP2, CEBPB, CASP10, ISG20, CD52, YWHAZ, MCTP1, SLC31A2, GCA,
CAV1, PLAC8, HSPA8, STOM, WWC1, MAX, CHIC2, RAD23B, RAB4A, ANXA3, ERGIC3, TRIB2, IL1RN, IL6ST, THBD, TBXA2R, GLUL, ETHE1, MXI1, FAM171A1, TCL1A, CDC42, TNFAIP2, ANXA1, IDO1,
DYNC1I1, STC1, TNIP1, CTSS, EIF2S2, SLC7A1, GPC3, S100A10, STMN2, TPSB2, RNASET2, LY6D, EFEMP1, PLTP, IFI16, YIPF5, APLP2, CD44, NRP1, LMO4, IL7R, S100A9, DKK1, CANX, LAP3,
REEP5, SPRR1A, CLDN7, LBH, ACVR1B, COXFA4L2, MALL, ATP2B1, CSTA, DUSP5, DUSP1, NPC1, TSPAN7, SET, HHEX, HSPA4, CD48, ZDHHC4, ALCAM, TBC1D9, ESD, PGK1, CADM1, F2RL1, CCNB1IP1,
FXYD2, SPINT2, GLUD2, ARPC5, HEBP1, SAT1, AKR1C3, LAMP3, GALNT12, HERC5, DEFB1, GADD45B, ACLY, RTN3, ALDH3A1, DENND5A, MAPK1IP1L, SOX9, TPSAB1, ATF3, CD27, SLC7A11, NRGN, ADPRM, HLA-DQA1,
GSTM3, GANAB, IGFBP5, CES2, SPRR3, ACTB, MAFB, YWHAH, FLNA, CPA3, ERAP2, IFIT3, GNA11, CASP4, PDK1, NHERF1, CAPRIN1, CITED2, ACTC1, FZD6, CXCL9, JOSD1, FKBP1A, LOX, CD163,
UNC13B, TUFT1, ASNS, TPM4, EIF5A, WSB2, KRT13, SPTBN1, DEPTOR, PPP6C, MARCKS, TFPI, HSD11B1, LTA4H, UBE2I, ARHGEF3, IFITM1, ZW10, TFDP2, TNFSF10, PGD, ATP6AP1, NDRG1, DHRS3, ST6GALNAC2,
EZR, ESRP1, PFKL, ENO2, SCD, ADM, BCL11B, RBM47, CARMIL1, KDM3A, REG1A, AKR1B10, CA2, S100A7, EIF2S3, COMMD10, MAP1LC3B, F13A1, GDI2, P3H2, CIDEC, COBLL1, MAN2A1, CCNG1, TKT,
TAL1, UFM1, CDH1, ODAM, LMNB1, CAMK2N1, HLF, CLEC2B, NMU, CNN3, PTP4A1, LY96, SLC3A2, TNFAIP8, MICB, RSL1D1, NQO1
